Organism: Homo sapiens
Source: Enrichr library RNAseq Automatic GEO Signatures Human
Set type: genes differentially expressed between conditions of a GEO RNA-seq study

Up-regulated or higher (250):
AC136352.3, ACAT1, ADRA2A, AFF3, AIF1, AKAP7, ALDH1A3, APIP, APOL3, APOL6, ARHGAP15, ARL4A, ARMC3, ARRDC3, ASNSD1, AXIN2, AZGP1, B2M, BANK1, BIRC3, BTG1, C1orf116, C2orf72, CCDC15, CCDC160,
CCDC71L, CCDC82, CCR5, CD274, CEBPG, CH17-64J14.4, CHST11, CMPK2, CNN2P8, CNTNAP2, CRAT, CREB5, CROT, CRY1, CRYBG1, CTB-167G5.6, CTC-398G3.2, CWC22, CXADR, CYLD, CYP26A1, DAPP1, DDIT3, DDX60, DDX60L,
DENND5B, DIRC3, DLX1, DLX2, DNAJB4, DOCK11, DRD2, DUSP5, DUX4L50, EHF, ELAC1, EMC2, EPB41L4B, EYA4, FAM169A, FAXC, FBXO32, FILIP1L, FLRT3, FRMD3, FSIP1, FUT9, FYB2, GALC, GBP1,
GBP3, GDAP1, GPC2, GPM6B, GPR162, GPR65, HDX, HERC5, HERC6, HLA-H, HMCN1, HMGN5, HOXA5, HPGD, HSD17B11, IFI44, IFI44L, IFIT2, IFIT3, IFTAP, IGDCC3, IGFBP5, IL32, IL36RN, IL6ST,
INPP4B, IQGAP2, KIAA0825, KIF5C, KLHL2, KLHL5, KLK10, KLK11, KLK13, LCP1, LMO4, LTB, MAGOH, MCCC2, MCIDAS, MID1, MMP12, MPHOSPH6, MSMB, MTND5P10, NAALADL2, NCOA7, NFE2L2, NFKBIZ, NMI,
NOP58, NPAS3, NPM1P43, NPM1P8, NPNT, NR4A3, OPTN, OTUD1, OTX1, PAG1, PARP14, PARP8, PDE10A, PEG10, PGM2L1, PHACTR2, PIP, PLCL1, PLK4, PM20D2, POLR1F, POT1, PPP3CA, PPWD1, PRDM5,
PRKD3, PRTG, PTPRJ, RAB3B, RAB6C-AS1, RABGGTB, RABL3, RAI14, RCN1, RESF1, RGPD2, RGPD5, RGS2, RIDA, RIGI, RND3, RNF145, ROCK1P1, RP11-1081M5.3, RP11-1275J23.3, RP11-129H15.4, RP11-157G21.2, RP11-262H14.5, RP11-28P17.3, RP11-543E8.2,
RP11-729L2.2, RP11-85G20.2, RP3-417G15.1, RP6-218J18.2, RPL30P14, RPL36AP6, RPL4P3, RPL7P11, RPS15AP25, RPS15AP9, RPS23P7, RPS6KA6, RSAD2, SAMD9, SAT1, SESN3, SESTD1, SETDB2, SH3BGRL, SHISA9, SLC16A1, SLC18B1, SLC26A2, SLC2A12, SLC39A8,
SLC7A11, SLF1, SLITRK6, SP100, SPEF2, SPIRE1, ST6GALNAC1, STAT4, STK38L, STON2, SUCLA2P3, SULF1, SYF2, TAF1A, TCIM, TEX14, TFEC, THUMPD2, TNFAIP3, TPD52, TRIL, TRIT1, TRPC6, TSPAN3, TUBE1,
UGT2B11, UGT2B15, UGT2B17, VAV3, WBP4, WIPF1, ZBTB18, ZC3H12C, ZCCHC2, ZFP36L2, ZMAT4, ZNF165, ZNF19, ZNF25, ZNF311, ZNF418, ZNF658B, ZNF682, ZNF711, ZNF773, ZNF782, ZNG1C, ZNG1E, ZNG1F, ZPLD1

Down-regulated or lower (250):
AACS, ABCA3, AC005943.2, AC097523.1, ACTN4, ADAT3, ADGRL1, AGAP2, AGRN, ALDH16A1, ALDOA, ALDOC, ANO10, ANXA6, AOX1, AP1B1, AP1M1, AP1M2, AP2A1, APLP1, ARSD, ASL, ATP2C2, ATP6AP1, B4GALT1,
BAG6, BASP1, BCR, BMP7, BNIPL, BSG, C14orf132, CABIN1, CACNA1I, CAPN1, CAPN5, CASZ1, CBX6, CC2D1A, CCND1, CERCAM, CLIC3, CLPTM1, CMIP, COG4, COL18A1, COL1A1, COL4A1, COPG1, CPB1,
CPT1A, CRABP1, CRIP2, CTB-63M22.1, CTD-2270N23.1, CYB5R3, DCTN1, DDA1, DGKZ, DHCR7, DMKN, DNALI1, DNASE1L1, DOCK6, DOP1B, DPCD, DSP, ECE1, EGFL7, EHD2, ENO1, EPHX1, ETHE1, FA2H, FAM162A,
FAM3B, FARP1, FGFR3, FGFR4, FKBP10, FKBP8, FN1, FOXP4, GAPDH, GAPDHP1, GCHFR, GDI1, GGT6, GLB1, GPI, GPR107, GRHL2, GRN, GSN, GTF3C1, GUSB, GYS1, H3C4, HACL2, HK1,
HS6ST1, HTT, ICOSLG, IGFBP4, IL4R, INF2, INKA2, ITGA5, ITPK1, JAM2, JUP, KCNK6, KCNMA1, KCTD11, KCTD21, KDM5C, KLC2, KNDC1, KRT19, LASP1, LDHAP4, LDLR, LDOC1, LHPP, LMF1,
LMX1B, LYPD3, MAN2B1, MAPT, MGLL, MIER2, MINDY1, MIPEP, MLPH, MLXIP, MPI, MUC1, MUC20, MUC5B, MYH14, MYO1C, MYO1D, NADSYN1, NAGK, NARF, NDRG1, NECAB1, NFE2L1, NIPSNAP1, NOMO1,
NOMO2, NRCAM, NSFP1, NUMA1, OR7E14P, OS9, P2RY2, P4HA2, PACS1, PAK4, PCDHA7, PCDHGC3, PDLIM2, PFKFB3, PFKL, PFKM, PFKP, PGCKA1, PGK1, PGM1, PKM, PLA2G4F, PLEC, PLEKHA6, PLEKHB1,
PLOD1, PLXNB1, PMEL, PMM2, POM121C, POR, PPFIA3, PPME1, PPP1R13L, PPP6R2, PRDM6, PREX1, PRKACA, PRKCSH, PTPRF, QSOX1, RAB1B, RAB3A, RABGGTA, RABL6, RASSF7, RET, RNF181, RP11-302B13.5, RP11-371A22.1,
RP5-1021I20.4, RRBP1, S100A6, S100P, S1PR5, SAMD4B, SBNO2, SFXN3, SH3RF2, SHKBP1, SIDT2, SLC25A1, SLC25A42, SLC27A4, SLC2A1, SLC37A1, SLC38A12, SLC52A3, SLX1A, SMAP2, SMARCA4, SMIM22, SNCB, SNX8, SPATC1L,
ST3GAL1, STXBP1, STXBP2, TFF1, TFF3, TGFA, TM7SF2, TMEM120B, TMEM132A, TMEM213, TMEM214, TMEM64, TOM1L2, TOP6BL, TRAPPC9, UBA1, UNC13B, UPF1, UPK2, UPK3B, USP35, VAMP5, WIPF2, XYLT2, ZNF385A

Gene list: Ridaforolimus Mk-8669 Dalotuzumab Mk-0646 GSE79492 1
Study: GSE79492
